# CPC017 PHH 24H-homoharringtonine-10.0

Organism: Homo sapiens
Source: Enrichr library LINCS L1000 Chem Pert
Set type: genes differentially expressed after treatment with a drug or compound
Resource: https://clue.io/

Up-regulated or higher (55):
- ITGA5 (integrin subunit alpha 5)
- TGM4 (transglutaminase 4)
- ITGA6 (integrin subunit alpha 6)
- DEFB1 (defensin beta 1)
- PPFIBP2 (PPFIB scaffold protein 2)
- PPIA (peptidylprolyl isomerase A)
- BCR (BCR activator of RhoGEF and GTPase)
- PTMA (prothymosin alpha)
- LSM14A (LSM14A mRNA processing body assembly factor)
- RAD50 (RAD50 double strand break repair protein)
- CDK16 (cyclin dependent kinase 16)
- ITGBL1 (integrin subunit beta like 1)
- RECK (reversion inducing cysteine rich protein with kazal motifs)
- PHKB (phosphorylase kinase regulatory subunit beta)
- GUCY1B2 (guanylate cyclase 1 soluble subunit beta 2 (pseudogene))
- ARID5B (AT-rich interaction domain 5B)
- ITGB5 (integrin subunit beta 5)
- HNF4G (hepatocyte nuclear factor 4 gamma)
- MBNL1 (muscleblind like splicing regulator 1)
- HOMER2 (homer scaffold protein 2)
- NUSAP1 (nucleolar and spindle associated protein 1)
- BCLAF1 (BCL2 associated transcription factor 1)
- SLC35A1 (solute carrier family 35 member A1)
- TP53BP1 (tumor protein p53 binding protein 1)
- CEP104 (centrosomal protein 104)
- SOD2 (superoxide dismutase 2)
- SYK (spleen associated tyrosine kinase)
- KLHL21 (kelch like family member 21)
- CYP3A43 (cytochrome P450 family 3 subfamily A member 43)
- ULBP1 (UL16 binding protein 1)
- ATP5MJ (ATP synthase membrane subunit j)
- RBM6 (RNA binding motif protein 6)
- CLEC4M (C-type lectin domain family 4 member M)
- TNPO2 (transportin 2)
- CLDN7 (claudin 7)
- ZNHIT2 (zinc finger HIT-type containing 2)
- ALX3 (ALX homeobox 3)
- ARL6IP4 (ARF like GTPase 6 interacting protein 4)
- PLXNA1 (plexin A1)
- ALDH18A1 (aldehyde dehydrogenase 18 family member A1)
- HTATSF1 (HIV-1 Tat specific factor 1)
- ALOX5AP (arachidonate 5-lipoxygenase activating protein)
- VCAM1 (vascular cell adhesion molecule 1)
- AQP1 (aquaporin 1 (Colton blood group))
- ITGB6 (integrin subunit beta 6)
- APIP (APAF1 interacting protein)
- VCL (vinculin)
- LAMA2 (laminin subunit alpha 2)
- BTN2A2 (butyrophilin subfamily 2 member A2)
- ATP2A3 (ATPase sarcoplasmic/endoplasmic reticulum Ca2+ transporting 3)
- NPR2 (natriuretic peptide receptor 2)
- ZNF783 (zinc finger protein 783)
- NR0B1 (nuclear receptor subfamily 0 group B member 1)
- EPCAM (epithelial cell adhesion molecule)
- UTP14A (UTP14A small subunit processome component)

Down-regulated or lower (115):
- CBFA2T2 (CBFA2/RUNX1 partner transcriptional co-repressor 2)
- GPATCH1 (G-patch domain containing 1)
- ELAVL4 (ELAV like RNA binding protein 4)
- ALDOA (aldolase, fructose-bisphosphate A)
- ANK1 (ankyrin 1)
- CNOT6 (CCR4-NOT transcription complex subunit 6)
- HFE (homeostatic iron regulator)
- HK2 (hexokinase 2)
- ASGR1 (asialoglycoprotein receptor 1)
- PVR (PVR cell adhesion molecule)
- CLEC1B (C-type lectin domain family 1 member B)
- PLS1 (plastin 1)
- GM2A (ganglioside GM2 activator)
- ABCE1 (ATP binding cassette subfamily E member 1)
- PLEKHH3 (pleckstrin homology, MyTH4 and FERM domain containing H3)
- BNC2 (basonuclin zinc finger protein 2)
- POP4 (POP4 ribonuclease P/MRP subunit)
- ADGRE5 (adhesion G protein-coupled receptor E5)
- LINC01565 (long independently transcribed non-coding RNA 1565)
- CARD10 (caspase recruitment domain family member 10)
- SHFL (shiftless antiviral inhibitor of ribosomal frameshifting)
- NFIL3 (nuclear factor, interleukin 3 regulated)
- CCDC91 (coiled-coil domain containing 91)
- CDX1 (caudal type homeobox 1)
- MTF2 (metal response element binding transcription factor 2)
- TUBB6 (tubulin beta 6 class V)
- NRP1 (neuropilin 1)
- DNAH3 (dynein axonemal heavy chain 3)
- CLN3 (CLN3 lysosomal/endosomal transmembrane protein, battenin)
- CELF2 (CUGBP Elav-like family member 2)
- SYNGR3 (synaptogyrin 3)
- EFNB3 (ephrin B3)
- GINS2 (GINS complex subunit 2)
- CHN2 (chimerin 2)
- HADHB (hydroxyacyl-CoA dehydrogenase trifunctional multienzyme complex subunit beta)
- TARBP1 (tRNA guanosine 2 -O-methyltransferase TARBP1)
- DPYSL4 (dihydropyrimidinase like 4)
- CENPC (centromere protein C)
- CSTF1 (cleavage stimulation factor subunit 1)
- ERGIC3 (ERGIC and golgi 3)
- ITGA2 (integrin subunit alpha 2)
- MSH6 (mutS homolog 6)
- IDUA (alpha-L-iduronidase)
- ANKRD12 (ankyrin repeat domain 12)
- ME2 (malic enzyme 2)
- COLGALT2 (collagen beta(1-O)galactosyltransferase 2)
- AMZ2 (archaelysin family metallopeptidase 2)
- MVP (major vault protein)
- MAP4K5 (mitogen-activated protein kinase kinase kinase kinase 5)
- ABCA1 (ATP binding cassette subfamily A member 1)
- PRB1 (proline rich protein BstNI subfamily 1)
- KIF17 (kinesin family member 17)
- EML3 (EMAP like 3)
- NR4A3 (nuclear receptor subfamily 4 group A member 3)
- DCAF6 (DDB1 and CUL4 associated factor 6)
- CASKIN2 (CASK interacting protein 2)
- CD81 (CD81 molecule)
- ZDHHC6 (zDHHC palmitoyltransferase 6)
- MISP (mitotic spindle positioning)
- EPRS1 (glutamyl-prolyl-tRNA synthetase 1)
- ADAM17 (ADAM metallopeptidase domain 17)
- ABL1 (ABL proto-oncogene 1, non-receptor tyrosine kinase)
- CLSTN1 (calsyntenin 1)
- AFF1 (ALF transcription elongation factor 1)
- HNRNPH2 (heterogeneous nuclear ribonucleoprotein H2)
- EP300 (EP300 lysine acetyltransferase)
- GFAP (glial fibrillary acidic protein)
- NTRK2 (neurotrophic receptor tyrosine kinase 2)
- DNAJC9 (DnaJ heat shock protein family (Hsp40) member C9)
- ALDH9A1 (aldehyde dehydrogenase 9 family member A1)
- RETREG2 (reticulophagy regulator family member 2)
- DCK (deoxycytidine kinase)
- DTNA (dystrobrevin alpha)
- CCL27 (C-C motif chemokine ligand 27)
- TGFBR2 (transforming growth factor beta receptor 2)
- ATF6 (activating transcription factor 6)
- RAB27A (RAB27A, member RAS oncogene family)
- CCL18 (C-C motif chemokine ligand 18)
- CDK2 (cyclin dependent kinase 2)
- CCHCR1 (coiled-coil alpha-helical rod protein 1)
- GNG5 (G protein subunit gamma 5)
- DNMT1 (DNA methyltransferase 1)
- ARTN (artemin)
- CCL5 (C-C motif chemokine ligand 5)
- CD47 (CD47 molecule)
- NOL3 (nucleolar protein 3)
- LOC644450
- CACFD1 (calcium channel flower domain containing 1)
- DHRS2 (dehydrogenase/reductase 2)
- MAPKBP1 (mitogen-activated protein kinase binding protein 1)
- DDX43 (DEAD-box helicase 43)
- KEAP1 (kelch like ECH associated protein 1)
- CCR3 (C-C motif chemokine receptor 3)
- FEZ2 (fasciculation and elongation protein zeta 2)
- PSMC6 (proteasome 26S subunit, ATPase 6)
- TCAF1 (TRPM8 channel associated factor 1)
- NUP133 (nucleoporin 133)
- AGTR2 (angiotensin II receptor type 2)
- ADAM28 (ADAM metallopeptidase domain 28)
- CCNA2 (cyclin A2)
- FLT1 (fms related receptor tyrosine kinase 1)
- LEPR (leptin receptor)
- CDK1 (cyclin dependent kinase 1)
- LIMS1 (LIM zinc finger domain containing 1)
- ATP6V0D1 (ATPase H+ transporting V0 subunit d1)
- CD40 (CD40 molecule)
- GPD2 (glycerol-3-phosphate dehydrogenase 2)
- PMM2 (phosphomannomutase 2)
- FAM163A (family with sequence similarity 163 member A)
- AAK1 (AP2 associated kinase 1)
- SNHG20 (small nucleolar RNA host gene 20)
- USP14 (ubiquitin specific peptidase 14)
- FBXL6 (F-box and leucine rich repeat protein 6)
- ERG (ETS transcription factor ERG)
- PTGER4 (prostaglandin E receptor 4)
